CPC011 VCAP 24H-flumazenil-10.0
Homo sapiens, Enrichr library LINCS L1000 Chem Pert

Set type: genes differentially expressed after treatment with a drug or compound
Resource: https://clue.io/

Up-regulated or higher (17):
ADK, APPBP2, ARHGAP15, ATP4B, B4GALT1, CCDC33, CCDC40, CTTN, CYP2A7, DAXX, EEF1A1, FERMT2, GATA3, GH1, LDB3, PROS1, WIPI1

Down-regulated or lower (32):
- AGRN (agrin)
- AKT1 (AKT serine/threonine kinase 1)
- ALDH18A1 (aldehyde dehydrogenase 18 family member A1)
- ATP1B1 (ATPase Na+/K+ transporting subunit beta 1)
- ATP6V0A1 (ATPase H+ transporting V0 subunit a1)
- CDC16 (cell division cycle 16)
- CDC27 (cell division cycle 27)
- DKFZP434A062 (uncharacterized LOC26102)
- GABPB1 (GA binding protein transcription factor subunit beta 1)
- HMOX1 (heme oxygenase 1)
- ID4 (inhibitor of DNA binding 4)
- IGHM (immunoglobulin heavy constant mu)
- IL17RC (interleukin 17 receptor C)
- ITCH (itchy E3 ubiquitin protein ligase)
- ITGA2 (integrin subunit alpha 2)
- ITGA8 (integrin subunit alpha 8)
- KCND3 (potassium voltage-gated channel subfamily D member 3)
- LHCGR (luteinizing hormone/choriogonadotropin receptor)
- MEAK7 (MTOR associated protein MEAK7)
- NEU2 (neuraminidase 2)
- NOP14-AS1 (NOP14 antisense RNA 1)
- NPHP4 (nephrocystin 4)
- NPR2 (natriuretic peptide receptor 2)
- NR0B1 (nuclear receptor subfamily 0 group B member 1)
- NR0B2 (nuclear receptor subfamily 0 group B member 2)
- PGAM1 (phosphoglycerate mutase 1)
- PPIA (peptidylprolyl isomerase A)
- RELB (RELB proto-oncogene, NF-kB subunit)
- SLC35F2 (solute carrier family 35 member F2)
- TADA3 (transcriptional adaptor 3)
- TBC1D1 (TBC1 domain family member 1)
- WASHC3 (WASH complex subunit 3)
